# CPC007 HT29 24H-t5247673-10.0

Organism: Homo sapiens
Source: Enrichr library LINCS L1000 Chem Pert
Set type: genes differentially expressed after treatment with a drug or compound
Resource: https://clue.io/

Up-regulated or higher (41):
- HDGFL3 (HDGF like 3)
- BNC2 (basonuclin zinc finger protein 2)
- CDHR1 (cadherin related family member 1)
- DRD1 (dopamine receptor D1)
- PTK2B (protein tyrosine kinase 2 beta)
- C1orf35 (chromosome 1 open reading frame 35)
- ERLIN1 (ER lipid raft associated 1)
- ZSCAN12 (zinc finger and SCAN domain containing 12)
- DLEC1 (DLEC1 cilia and flagella associated protein)
- POLD4 (DNA polymerase delta 4, accessory subunit)
- EPOR (erythropoietin receptor)
- SMC4 (structural maintenance of chromosomes 4)
- BAD (BCL2 associated agonist of cell death)
- CLDN7 (claudin 7)
- AGL (amylo-alpha-1,6-glucosidase and 4-alpha-glucanotransferase)
- ZZEF1 (zinc finger ZZ-type and EF-hand domain containing 1)
- DECR1 (2,4-dienoyl-CoA reductase 1)
- ATAD2 (ATPase family AAA domain containing 2)
- B3GALT1 (beta-1,3-galactosyltransferase 1)
- FAM149B1 (family with sequence similarity 149 member B1)
- XPNPEP2 (X-prolyl aminopeptidase 2)
- CIB2 (calcium and integrin binding family member 2)
- SMG7-AS1 (SMG7 antisense RNA 1)
- FOSL1 (FOS like 1, AP-1 transcription factor subunit)
- GYS1 (glycogen synthase 1)
- HDC (histidine decarboxylase)
- PCK2 (phosphoenolpyruvate carboxykinase 2, mitochondrial)
- RALGDS (ral guanine nucleotide dissociation stimulator)
- PMM2 (phosphomannomutase 2)
- ATP2B3 (ATPase plasma membrane Ca2+ transporting 3)
- ZYX (zyxin)
- ACSBG1 (acyl-CoA synthetase bubblegum family member 1)
- EP300 (EP300 lysine acetyltransferase)
- ZNF93 (zinc finger protein 93)
- HUS1 (HUS1 checkpoint clamp component)
- ZSCAN16 (zinc finger and SCAN domain containing 16)
- COX7C (cytochrome c oxidase subunit 7C)
- APBA1 (amyloid beta precursor protein binding family A member 1)
- ICAM3 (intercellular adhesion molecule 3)
- NALF2 (NALCN channel auxiliary factor 2)
- VAV3 (vav guanine nucleotide exchange factor 3)

Down-regulated or lower (42):
ABHD2 ACO2 ASPN BICD1 BRD3OS CAP2 CCNC CCNH CDK10 CEP57 CHRNA3 DEFB1 DMAC2 ECEL1 EPS8L2 ERG28 FGA GABBR1 GLO1 HFE HHLA1 HNF4A ID2 ITGB4 KLHL9
KRT84 MARS1 MCTP1 MPP3 MTCL1 NPEPL1 NPHP4 NUP133 PLCB3 REEP4 RPA1 RREB1 SOX11 TAF5L ZWILCH ZWINT ZXDB
